LJP005 MDAMB231 3H-NVP-AUY922-1.11
Homo sapiens, Enrichr library LINCS L1000 Chem Pert

Set type: genes differentially expressed after treatment with a drug or compound
Resource: https://clue.io/

Up-regulated or higher (12):
- NR4A1 (nuclear receptor subfamily 4 group A member 1)
- CDH3 (cadherin 3)
- H2BC8 (H2B clustered histone 8)
- DNAJB1 (DnaJ heat shock protein family (Hsp40) member B1)
- TENT5C (terminal nucleotidyltransferase 5C)
- LYZ (lysozyme)
- HSPH1 (heat shock protein family H (Hsp110) member 1)
- POU2AF1 (POU class 2 homeobox associating factor 1)
- HSPA8 (heat shock protein family A (Hsp70) member 8)
- HSPA6 (heat shock protein family A (Hsp70) member 6)
- HSPA1A (heat shock protein family A (Hsp70) member 1A)
- DLK1 (delta like non-canonical Notch ligand 1)

Down-regulated or lower (29):
ACKR3, ACTC1, ACTG2, AOX1, AREG, BEX1, BIRC3, CCND2, CEP15, CFD, COL14A1, CYP1B1, EPB41L3, FLRT2, GSTM3, IER3, IFI6, IGF1, JAG1, MKNK1, NCAM1, PCOLCE2, PGAM1, PLA2G2A, POLG2,
RHOBTB3, TIPARP, TUBB2A, TUBB6
